# SAL-1

Organism: Homo sapiens
Source: Enrichr library LINCS L1000 Chem Pert Consensus Sigs
Set type: genes differentially expressed after treatment with a drug or compound
Resource: https://maayanlab.cloud/sigcom-lincs/#/Download

Up-regulated or higher (248):
PIGR, VSNL1, ALDH1A1, IL32, GRIA2, CLIC2, EMP1, SNX11, PSMB8, PLTP, CYB5A, CAPZB, GZMB, CD14, SELENOP, NGRN, CEACAM6, GSAP, PRC1, C1RL, TSPAN13, HMGB1, FEZ1, SERPINF1, SLC1A3,
MFAP4, PER3, C1R, CHRDL1, SOCS1, LBH, CCNF, PRF1, OSR2, PLA2G7, BAD, DNAJC12, FUCA1, SELENBP1, PPP2R5E, CCL4, S100A9, TUBB6, PEA15, TGFBI, TPX2, COL7A1, CA11, KRT15, CIAO3,
SLC26A3, GZMA, STK26, LMNA, CD8A, SERPING1, LEFTY1, ITGA3, CEACAM7, SOD2, CXCL5, BAG1, GPX2, RIN2, RNASE1, PLCB3, BUD23, F3, PIK3IP1, SCRG1, RGS13, SERPINB5, MAOA, MKNK1, PGAM1,
ADAMDEC1, NT5DC2, NRIP1, RBM3, TCIM, CCL2, RAD23B, TNS3, LPCAT1, TSPAN1, IL7R, MTMR11, PLK1, C1QB, SPARCL1, DSTN, MXRA7, ENPP2, LAMB3, SPINK1, CST3, TPSB2, TUBA4A, EPS8, RIMS3,
ABCC3, FMO5, AKR1C1, CXCL11, NDRG2, CRK, MYO1C, CXCL13, C1S, FBN2, RMND5B, MET, HLA-F, MS4A6A, MXRA5, GCLC, PON2, ITGAV, CDC20, AOC3, S100A8, CST7, CPA3, CCN3, GNLY,
NRIP3, KCNS3, SLCO2B1, USP18, IL2RB, KLRB1, FGFBP1, LPAR1, ST3GAL5, CCL20, FERMT1, CAMKK2, CCL5, KIF2C, PDGFD, RGS2, MMP7, PHYH, ITK, NAT1, RBPMS, COL4A5, NKX2-1, LIMA1, OLFM4,
AMPH, XCL1, RFC2, ASPH, A2M, PCP4, PGGHG, LTB, SRC, ADORA2B, PTGDS, PTGES, CD163, CASP1, TIMP3, CAV1, CHN1, NOX1, TAGLN2, CCL19, HLA-C, HPGD, IDO1, NRN1, DACH1,
SV2B, CD2, FCGBP, JCHAIN, CXCL10, TXNDC9, MPHOSPH8, MCM6, TNC, CEACAM5, PROCR, FBLN1, CXCL14, CKB, ACKR3, LGALS1, CLCA1, GFAP, FZD5, IFI44L, TPSAB1, HOPX, MREG, P2RY14, PMM2,
LRRN3, MID1, NDFIP1, LMO3, C1QA, PHACTR2, ELF3, KIF20A, CP, CCNA2, TBX3, HNMT, TFPI2, ID1, STAB1, IKBKE, EPHB2, IMP3, TOX3, DNAJC9, CDCA4, RGL1, DLGAP5, FAM13A, CPM,
TNFSF10, LRIG1, SEC14L2, CRTAM, GZMH, NEDD9, LIMCH1, ECHDC2, TGFB1I1, SEMA3A, AKR1C3, CXCL9, MRTFB, GSTA4, GBP1, POU2AF1, GPRC5A, KLRK1, REL, GZMK, DNAJA3, ADGRL3, DKK3

Down-regulated or lower (247):
ABCC4, ACAA2, ACAT2, ADA2, ADGRG2, AHSG, AKT3, ALB, ALCAM, ALDH8A1, ALDOB, ANAPC13, ANPEP, ANXA1, ANXA3, APOA1, APOA2, APOB, ARG1, ARG2, ARHGAP29, ASRGL1, ASXL2, ATP6V0A4, ATP6V0B,
ATP6V1D, BAG3, BEX1, BHLHE41, BID, BIRC2, BMP6, BTAF1, CALCRL, CALML5, CASP2, CBFB, CCNG1, CD55, CDKN1A, CDKN1C, CDV3, CELSR2, CEMIP, CHRNA3, CHST11, CHST15, CIRBP, CLDN10, CLGN,
CLIC3, CLIC4, CLIC5, COBL, COL10A1, COL11A1, COL6A2, COL9A3, COLEC11, COPG1, CRISP3, CRISPLD2, CRP, CRYBG3, CST1, CUTA, CXCL12, CYBA, CYP1B1, DACT1, DDIT4, DHCR24, DHRS2, DLK1, DOK5,
DPYSL2, DSP, E2F2, EEF1A2, EFHD1, EIF3F, EIF3G, EIF3M, EIF5A, ENPEP, ENPP1, EPPK1, EPYC, F2RL1, FCHO1, FLG, FMO1, FNBP1, FOSB, FXR1, FZD6, GAB2, GCH1, GDF15, GMPR,
GMPS, GOLGA8A, GOLGA8H, GOLT1B, GPC3, GPR137B, GREB1, HAL, HAPLN1, HMOX1, HNRNPL, HOMER1, HSPA1A, HSPA6, HSPA8, HSPD1, HSPH1, IARS2, IGF2BP3, INHBA, INHBE, INSR, ITGB3, JUN, KDM3A,
KIF1A, KLK5, KLK6, KLK7, KRT18, KRT23, L1CAM, LAMP5, LCN2, LEF1, LPIN1, LRPPRC, LXN, LYPD1, MAGEA12, MAGEA3, MAGEA6, MAN1A1, MFAP3L, MFSD12, MGAM, MKNK2, MPO, MUC16, MUC5AC,
MYCN, NID2, NLGN4X, NPTX2, NUTF2, OGT, OPN3, PAPSS2, PCSK1N, PDE10A, PDZK1, PEG3, PHLDA2, PIEZO2, PLA1A, PLCG2, PLCL1, PLCL2, PLIN2, PLK2, PLLP, PNN, PODXL, PPFIBP1, PRKCA,
PSAT1, PTGIS, PTPN14, PTPRE, PTX3, QPRT, RAB11FIP1, RAB3B, RABGGTB, RAPGEF3, RASSF2, RBM34, RBP4, RDH11, RGS10, RGS4, RNASET2, RRAGD, RTCA, S100A7, S100P, SCD5, SCGB1D2, SCGB2A1, SCUBE2,
SEC11A, SERINC5, SERPINA3, SERPINA5, SGK1, SLC25A37, SLC38A2, SMURF2, SOAT1, SOX17, SPINT1, SRGN, SRPX, SSR3, SST, ST3GAL6, STAR, STC1, STT3A, SUCO, TAL1, TCTA, TFRC, TGFBR2, THBS2,
TIAL1, TIAM1, TIMM9, TJP2, TMEM268, TMT1A, TNNT1, TPP1, TPPP3, TUBB2B, UCP2, UGDH, UGT2B28, VASH1, VIM, VPS28, WT1, XPNPEP1, ZFP36, ZNF217, ZNF586, ZSCAN18
